# AZD2858_Hs 766T

Organism: Homo sapiens
Source: Harmonizome dataset Tahoe Therapeutics Tahoe 100M Perturbation Atlas
Set type: drug perturbation
Association: gene-drug perturbation associations by differential expression of gene following drug perturbation
Measurement: gene expression by RNA-seq

AZD2858 perturbation in Hs 766T cell line (Tahoe Therapeutics)

Increased expression (100):
HSP90AB1, HSP90AA1, KRT6A, ENO1, LDHA, MBNL1, RPS8, STC1, HSPD1, PLEC, LRRFIP1, CLU, DSTN, NFATC2, KRT17, HIVEP2, RPL21, TXNIP, ZSWIM6, YBX1, LRP1B, IFITM1, MBNL2, INTS6, SH3BGRL3,
IFITM3, HSPH1, FTL, KTN1, DNAJA1, LARS1, IFI6, FRMD6, MT2A, PSMA7, RPL32, NDUFA1, RPL3, POTEF, PDLIM5, HSPA1A, RACK1, B2M, TPI1, RPL35, ECE1, NFAT5, SON, SIK3, RPL7,
HSPA8, UBQLN1, RPL11, SLC2A1, ARF1, TBC1D8, RPS14, SQSTM1, DST, SRRM1, ASXL1, SMAD3, KRT14, SOX7, MYOF, SEPTIN9, RPL5, PA2G4, DYRK1A, RPS6, TJP1, HNRNPU, CTNNAL1, BCR, DSPP,
TPM3, TSC22D1, EIF2AK2, FNDC3B, IRF2BP2, ARRDC3, NPM1, SET, SF3B2, RPLP2, RAD23B, ALDH3A1, EIF3I, RPS17, KRT18, TNRC6B, ANXA1, RPL13A, TEAD1, HNRNPA1, BBS9, SAMD9, HNRNPH1, SERF2, MAGT1

Decreased expression (100):
TIMP3, FLNB, CD55, NDRG1, IL1RAPL1, PODXL, SULF1, DDX60L, PTMA, IGF2, ABI3BP, ZMYND8, PALM2AKAP2, HERC4, LAMC2, MEF2A, SCD, RABGAP1L, RAI14, PHLDB2, HLA-B, HSPG2, NAV2, BCL2L1, DPYD,
TPT1, CDH11, ZC3HAV1, COL4A5, SMYD3, ANXA2, TNS3, CMIP, ADAMTS16, ERO1A, DDX17, TPM4, LMO7, FUT8, ANKIB1, ATP1B1, KMT2C, GOLGA4, RIGI, CALB1, DOCK5, RBM39, THBD, MECOM, LDLR,
CD9, BHLHE40, PSD3, PGK1, PLS3, ANO1, SLC35F3, HSPA5, NT5C2, ZNFX1, AOPEP, MTSS1, KCNK1, H1-0, OGA, BCAR3, HM13, UTRN, SLCO1B3, B4GALT5, DDX60, BMAL2, MDK, FNDC3A, COPA,
ERGIC1, ACTN4, FNBP4, OSMR, ADAMTS6, C4BPB, FOSL1, CALU, OXR1, GPRC5A, NSMCE2, IGFBP4, ITGB4, RTN4, GFPT1, ASAP2, ITGBL1, SCFD1, ATP9A, KDM6A, COPB1, PTPN1, COL17A1, DSG2, SPAG9
